# Vitamin K4_NCI-H2347

Organism: Homo sapiens
Source: Harmonizome dataset Tahoe Therapeutics Tahoe 100M Perturbation Atlas
Set type: drug perturbation
Association: gene-drug perturbation associations by differential expression of gene following drug perturbation
Measurement: gene expression by RNA-seq

Vitamin K4 perturbation in NCI-H2347 cell line (Tahoe Therapeutics)

Increased expression (100):
FN1, ASPH, CCNL1, DCBLD2, VEGFA, MAL2, NAMPT, DSCAM, NFKBIZ, EPS8, SREK1, GPBP1, ELL2, ADAM9, RNF145, HSPA5, HNRNPA1, ZNF148, DHX15, KMT2E, NRIP1, FHIP1A, FNDC3B, COPA, FAM3C,
ELF3, RRAS2, TXNRD1, NPM1, LMO7, ERBIN, CDC73, TFG, NR3C1, DYRK1A, KDM6A, YTHDC1, NEK7, NCKAP1, ZFAND3, WDFY3, RBPJ, PAPOLA, NR3C2, MARCHF6, FXR1, RTN4, RAD21, CD109, TPM3,
STRN3, LRRFIP2, USP9X, MATR3, PUM2, NPEPPS, EEF2, ANXA1, PALS1, ARRDC3, DHX9, CSDE1, NUP58, PTP4A2, UBR5, RBM25, APP, TSC22D2, DOCK5, GSK3B, VMP1, MIER1, JMJD1C, PPP2R5E, TNKS,
SETD5, EIF3A, DUSP10, SMG7, SDC4, SLC5A3, CNBP, TMEM39A, TMF1, CLIP4, PJA2, CPNE8, ATP1B1, FTH1, ZNF654, PPP2R2A, TMEM131L, HSP90AB1, MSMO1, EIF3E, PTBP2, RASA2, IL6ST, FAM13A, BHLHE40

Decreased expression (100):
GAPDH, ACTG1, FTL, TMSB10, HSP90AA1, LPP, NDRG1, IFI27, MT2A, PARP14, PTMA, SAMD4A, ZSWIM6, S100A10, ISG15, ENO1, HMGA1, RPS19, ITGA2, RPLP1, IFI16, RPS8, WSB1, TPT1, STAT1,
LMNA, FBXO32, CCND1, KRT7, RNF213, AHNAK, RPL8, IFITM1, IFI6, IFITM3, DDX60, G0S2, FHIT, ZFP36L1, PKM, RPLP2, RIGI, TM4SF1, RAI14, RPL37A, RRBP1, RPS29, SQSTM1, EIF2AK2, NAV2,
GOLGB1, RPL35A, IFIT3, LIMCH1, RPL9, RAD51B, MX2, RPL34, CSTB, RAB7A, DDX60L, RPL32, NUFIP2, SPATS2L, SP100, RPL19, RPL36, IFIH1, MX1, CALM1, HNRNPH1, RPS13, MAP3K13, RPL28, OAS2,
S100A11, S100A9, RPS6, RPS14, RPS27A, EXT1, RPS27, HMGB1, LY6E, HLA-A, OAS3, CCSER1, H1-0, EFNA5, ARHGEF3, PDXK, HSPB1, KRT19, LGALS3, RAB11FIP1, HLA-B, TEAD1, RPL23, KDM5B, ANXA2
